Organism: Rattus norvegicus
Source: Enrichr library DrugMatrix
Set type: genes differentially expressed in rat or human cells and tissues after a compound
Resource: https://ntp.niehs.nih.gov/drugmatrix/

Up-regulated or higher (51):
A2m, Ak2, Anxa5, Apoa2, C19h19orf53, Canx, Ccl2, Ccng1, Cd63, Cdh17, Clu, Col4a1, Eif2s1, Eif4e2, Emc3, Ephx1, Gars1, Gc, Glul, Hspa5, Hspa8, Hspb8, Imp4, Ldha, Lgals3,
Mrpl16, Mtch2, Myadm, Ncl-ps1, Nectin2, Npm1, Osgin1, Pdcd2, Ppp2cb, Prps1, Prr13, Rac1, Rnf10, Serf2, Sms, Son, Srp72, Ssr4, Tagln2, Tcp1, Tes, Tmem43, Tpm4, Ubl3, Vdac3,
Zwint

Down-regulated or lower (549):
Gypc, Micos10, Tubb4b, Copz1, Ube2r2, Pold4, Echdc1, Adi1, Wbp2, Gpnmb, Kank1, Mif, Usp14, Slc25a3, Etf1, Ndufa5, C4bpb, Nedd8, Psmc2, Trak2, Golga7, Phlda3, Rbp1, Nsa2, Sdhd,
Rack1, Gldc, Mrpl43, Ndufb10, Gnpnat1, Ypel3, Ang, Selenof, Atp5mc3, Ube2l6, Cxcl9, Ccni, Itih4, Sh3bgr, Gstp1, Ndufaf8, Bsg, Cfi, Pttg1ip, Skic8, Nlgn2, Tmem205, Psmb3, Tacr1, Ndufa3,
Rheb, Pitpnb, Tomm22, Mrto4, Xylb, Tpt1, Hmga2, Park7, Sarnp, Uqcrc2, Cope, Lamp2, Txn1, Rpl10a, Rsl1d1, Urah, Hacd2, Hsd17b6, Hmg20b, Tm9sf2, Dek, Furin, Hrg, P4ha2, Timm23,
Col18a1, Sgta, Uxt, Ankrd13c, Msmo1, Ntmt1, Cept1, Nme1, Lsr, Nsun2, Hspe1, Pmvk, LOC100910973, Ctsl, Stradb, Zdhhc16, Tmed9, Fth1, Psme1, Puf60, Zfand6, Gbe1, Tmem223, Gsta2, Rpl21,
Rpp14, Tm9sf1, Calm2, Ca3, Eif4a1, Psma2, Pole4, Timcc, Prdx1, Cpb2, Pts, Bkgd, Rpl39, Ptpn11, Rpl6, Maob, Tardbp, Fermt2, Eif5, Iftap, Trim28, Acta2, Dpagt1, Rps8, Ythdf3,
RGD1563521, Cryab, Cfl1, Tgif1, Fndc3b, Mrpl32, Jtb, Rps20, Comtd1, Snrpel1, C9, Ube2b, Cd14, Rbm8a, Smim7, Cib1, Cox5a, Plrg1, Atp5f1a, Psmb7, Aldh3a2, Bex3, Pgap6, Sypl1, Rhot1,
Oxa1l, Ap2m1, Lypla2, Cog2, Tnfaip1, Adss2, C13h1orf115, Lars1, Adprs, Fbxw5, Stap2, Tmem256, Trappc1, Tmbim6, Stard7, Chmp5, Rarres2, Hbs1l, Pdia5, Ebpl, Psmd11, Sorbs1, Ifrd1, LOC120101643, Bnip3l,
Comt, Slc39a4, Rps5, Mgat3, Dusp3, Pdlim1, Fads1, Nipsnap1, Ilk, Lurap1l, Pnp, Cdo1, Lhpp, Itgb1bp1, RGD1561181, Psmd2, Anapc5, Rnaset2, Nme2, Lage3, Tbca, Lrpprc, Acsl4, Mrps18b, Gmppa,
Mterf4, Utp3, Rps3a, Dynll1, Serpina3c, Tpd52l2, Bmp1, Tbce, Enpp3, Ugdh, Mtarc2, Rps17, Nipsnap3a, Pgam1, Rnf128, Vps29, Tmem254, Immt, Dnlz, Shmt2, Gdi2, Wbp1l, Rdh11, Egln1, Psma4,
Rps11, Atp5mf, Tagln, Tfam, Tmem50a, Grhpr, Atp5mc1, Psmb2, Arap1, Dsp, Psma6, Sert1, Apoe, Hadh, Nupr1, Ppa1, Tmem248, Tmem176a, Fam98a, Psma5, Mtpn, Zfp36l1, Tmed2, Ei24, Zfp219,
Apoa1, Kdelr1, Rpl10, Hnrnpk, Psmc4, Coa5, Ufsp2, Cstb, Pkig, Nptxr, Pon2, Smim14, Mxd4, Decr1, Tubb5, Chchd3, F10, Ncln, Ddx42, Ndufb5, Jun, Mcee, Sod2, Rnase4, Sub1,
Sae1, Bach1, Tmem183a, Atp5mc2, Klc1, Ints13, Spcs3, Cdc42, Atp6v1c1, Psmb10, Fam162a, Vps25, Ywhag, Pigr, Plpp2, Acta1, Mrps5, RGD1565157, Afg3l2, Tmem150a, Swi5, Alb, Pop7, Pfdn2, Pecr,
Dnpep, Septin2, Mpnd, Map2k5, Rnf5, Anpep, Tle5, C4bpa, Hspbp1, Rela, Psmc5, Cmpk1, Srsf11, Khk, Creld2, Galnt2, Cnn3, Phpt1, Itpa, Timm13, Churc1, Kdelr2, Hcfc1r1, Tram1, Mbd3,
Plpbp, Mesd, Echdc2, Ssr2, Lyplal1, Hmgn1, Washc3, Pacc1, Pabir1, Lamtor2, Arf4, Mgat1, Cyb561, Manba, Timm10, Atp5pb, Rab29, Rbm10, Psmd6, Sars1, Perp, Cyp2c22, Arl2bp, Ube2g2, Cd302,
Prdx2, Vegfa, Pgrmc1, Auh, Cidea, Ran, Lrpap1, Abhd2, Serping1, Rpsa, Cyb5r4, Rps6, Serpina10, Agt, Dalrd3, Ethe1, C1qbp, Smad5, Fbxo7, Mrpl27, Mapk6, Hadhb, Psmd4, Kansl2, Isca2,
Rbbp7, Papola, Glod5, Paics, Pmpca, Ctnnal1, Cops9, Mrpl21, Cbfb, Rab11a, Rnls, Sod1, Fkbp11, Selenbp1, Zc3h15-ps3, Mal2, Nherf1, Sdcbp, Ndufb8, Sf3b2, Hprt1, Rbis, Cxxc5, Agrn, Enc1,
Vkorc1, Sar1b, Insig2, Cyp4f6, Mrpl9, Slc4a4, Gabarap, Ptcd3, Cnih4, Gspt1, Tmem134, Nop53, Slc40a1, Dynlt3, Emc6, Tgoln2, Pah, Spp2, Popdc2, Fcgrt, Ciao2b, Ugp2, Psma1, Nptn, Kat2b,
Degs1, Bckdhb, Atp5po, Ccn2, Net1, Efr3a, Cops2, Thada, Adora3, Pgk1, Psmc1, Selenop, Snrpb, Cox7a2l, Tmem14c, Stt3b, Srsf5, Fads3, Naxe, Ldhal1, Ugt2b15, Rpl12, Map2k1, Laptm4b, Eif3h,
Eef1b2, Polr2g, Tfg, Nudt16l1, Sdf4, Ciapin1, Rras, Pon1, Orm1, Anapc11, Ninj1, Ndufb7, Urod, Serpina3n, Slc3a2, Selenow, Rnps1, Ola1, Dpm2, Rps10, Mrpl17, Asgr1, Higd2a, Atp6v1a, Cfap20,
Uap1l1, Pdia3, Tspan3, Plpp5, Fundc1, Akr1a1, Prelid1, Tprg1l, Yipf5, Dus1l, Acadl, Cyp3a18, Mrps30, Itih3, Actl6a, Tceal8, Vtn, Ndel1, Rpl32, RGD1564906, Eif2s2, Dot1l, Atg101, Sdhb, Nme3,
Luc7l2, Ybx1, Rps19, Nsdhl, Ube2z, Kcna2, Carhsp1, Uso1, Rpl35a, Dstn, Armcx3, Cuta, Ndufv2, Cp, Cxcl1, C17h6orf62-ps1, Mrpl53, Bzw1, Uqcrh, Psme4, Polr2i, Rnf130, Shfl, Ppp2r1b, Commd8,
Upb1, Mpc1, Rrp7a, Baat, Mrpl15, Trpc4ap, Cav1, Cdipt, UGT1A6, Rpl29, Stard10, Nop58, Rraga, Erlin1, Ndrg1, Tm4sf4, Cavin3, Skap2, Ppfibp1, Kpna3, Cyp2c6, Ndufs2, Apoc1, Dennd5a

Gene list: 6-Mercaptopurine-5 uM in DMSO-Rat-Primary rat hepatocytes-1d
